Gene set: CPC009 MCF7 6H-BRD-K39232234-10.0
Species: Homo sapiens
Database: Enrichr library LINCS L1000 Chem Pert
Set type: genes differentially expressed after treatment with a drug or compound
Resource: https://clue.io/

Up-regulated or higher (54):
- TMEM258 (transmembrane protein 258)
- CDC27 (cell division cycle 27)
- ERLIN1 (ER lipid raft associated 1)
- CASP6 (caspase 6)
- PTK2B (protein tyrosine kinase 2 beta)
- CRB1 (crumbs cell polarity complex component 1)
- C2orf68 (chromosome 2 open reading frame 68)
- ATP6V1E1 (ATPase H+ transporting V1 subunit E1)
- APBB2 (amyloid beta precursor protein binding family B member 2)
- RPAP1 (RNA polymerase II associated protein 1)
- KAT6A (lysine acetyltransferase 6A)
- GATA3 (GATA binding protein 3)
- DEXI (Dexi homolog)
- METTL4 (methyltransferase 4, N6-adenosine)
- ATP6V0E1 (ATPase H+ transporting V0 subunit e1)
- ITFG1 (integrin alpha FG-GAP repeat containing 1)
- SZRD1 (SUZ RNA binding domain containing 1)
- LOXL1 (lysyl oxidase like 1)
- COPZ1 (coat protein complex I subunit zeta 1)
- MAP2K4 (mitogen-activated protein kinase kinase 4)
- GP9 (glycoprotein IX platelet)
- IDH2 (isocitrate dehydrogenase (NADP(+)) 2)
- HOXA11 (homeobox A11)
- BNC2 (basonuclin zinc finger protein 2)
- USP14 (ubiquitin specific peptidase 14)
- CD40 (CD40 molecule)
- MBNL2 (muscleblind like splicing regulator 2)
- AHNAK (AHNAK nucleoprotein)
- GSDME (gasdermin E)
- DRD1 (dopamine receptor D1)
- B3GALT1 (beta-1,3-galactosyltransferase 1)
- PATJ (PATJ crumbs cell polarity complex component)
- APEH (acylaminoacyl-peptide hydrolase)
- BTD (biotinidase)
- CCL19 (C-C motif chemokine ligand 19)
- CCKAR (cholecystokinin A receptor)
- ELK4 (ETS transcription factor ELK4)
- ADD3 (adducin 3)
- GUCY1B2 (guanylate cyclase 1 soluble subunit beta 2 (pseudogene))
- SYNGR3 (synaptogyrin 3)
- ERGIC3 (ERGIC and golgi 3)
- FBXO9 (F-box protein 9)
- ZC3H7B (zinc finger CCCH-type containing 7B)
- CASKIN2 (CASK interacting protein 2)
- HSPG2 (heparan sulfate proteoglycan 2)
- KCND3 (potassium voltage-gated channel subfamily D member 3)
- SH3BP5 (SH3 domain binding protein 5)
- CDHR1 (cadherin related family member 1)
- CENPM (centromere protein M)
- FLJ42627 (uncharacterized LOC645644)
- GUCY1B1 (guanylate cyclase 1 soluble subunit beta 1)
- DSP (desmoplakin)
- ASMTL-AS1 (ASMTL antisense RNA 1)
- HADHA (hydroxyacyl-CoA dehydrogenase trifunctional multienzyme complex subunit alpha)

Down-regulated or lower (21):
AKAP13, ANK1, BIRC3, CADM4, CLEC7A, COL4A1, CPNE3, DMAC2, DNAJC1, EIF5A, HNRNPL, HUS1, IL13RA1, ITGB1BP1, LDHA, OGT, PRUNE1, PTPRC, SLC29A1, TAX1BP1, ZSCAN12
